# PRDM10

Organism: Homo sapiens
Source: Harmonizome dataset CM4AI KOLF21J CRISPRi Gene Perturbation Atlas
Set type: gene perturbation
Association: gene-gene perturbation associations by differential expression of gene A following perturbation of gene B
Measurement: gene expression by RNA-seq

PR domain containing 10. The protein encoded by this gene is a transcription factor that contains C2H2-type zinc-fingers. It also contains a positive regulatory domain, which has been found in several other zinc-finger transcription factors including those involved in B cell differentiation and tumor suppression. Studies of the mouse counterpart suggest that this protein may be involved in the development of the central nerve system (CNS), as well as in the pathogenesis of neuronal storage disease. Multiple alternatively spliced transcript variants encoding distinct isoforms have been observed. [provided by RefSeq, Jul 2008] (NCBI Entrez Gene Database, 56980)

Increased expression (251):
NTNG2 TNN CFAP53 LY96 DNAJC12 TWIST1 CAMK2B SERPINA10 PITX3 GABRA1 TEX19 PNLIPRP2 SYTL3 CSAG3 SF3A2 OPRK1 PDE1B FBLN7 SYNPO TFAP2A KISS1 NOD2 NCCRP1 KYNU PLVAP
ELF4 PTPRH ACMSD DDX47 TNFRSF19 NAPSA HLF TLE6 DPF3 SIX2 PCDHA1 HNF4A FOXD1 CFHR3 OR2A5 MTNR1B NOTO OR11H4 PCDHB4 HES3 SERPINE1 OR2B6 TM4SF20 TBX15 FDXR
OR10A2 SLC25A47 OLIG1 DHH PON1 MGAM2 YES1 PARP3 FAM167B USP26 ZNF491 ANKRD23 PLIN4 TMEM176B BTC TRIM10 DNASE1L2 ASPA AMBP FAM90A12 GPRASP3 GMCL2 ODAD1 NRDC YJU2
ERVW-1 ARX DDC KY YPEL4 LTB4R2 CBLIF MINAR2 CRACDL CIMAP2 THSD8 LINC02560 LOC124906010 ACP7 SMIM31 SERTM2 CBY2 VXN MSANTD5 RTL9 CAPN7 CD300LF ARMC12 CNTFR GLIPR1L1
GSC UBXN8 OVOL3 IL5 S1PR1 NR1I3 IL31RA WNT11 PABPC1L2B GDF7 PXDC1 LRTM3 ALX4 ALX3 BNC1 ANO3 PAPOLB HTR3E MRAP2 SLC22A8 CNGA4 WDR93 VSX2 TNFSF13 ZNF471
SLC32A1 TDRD10 PLET1 TMED1 CREG2 CBX4 CBX8 PSKH2 TBXA2R C22orf42 ALOXE3 HSPA1L MAMDC4 HSD17B13 ERMN CLEC7A APOB LRCOL1 PHACTR3 FNDC1 RGS11 SLC13A2 EDN1 CLDN34 CSTA
IL15 CCDC77 LDLRAD1 GPR150 KCNA5 HLA-DMB SP140L MEPE ZBTB7A TTC24 TEX29 SLC17A6 ZNF835 GPR68 SYNGR4 ZNF512 KLK2 RELN CHIT1 C8B ITGA10 CFAP61 CRYBA1 TG GLRB
ANKRD55 NT5DC4 ZNF831 FAM9C PITX2 MNX1 RP1 SLX1A FRMPD1 HIGD1B CBY3 ANKRD2 KCNK15 KRT72 B3GNT9 RAMP3 GOLIM4 CCDC87 ST8SIA4 TPH1 NPR2 MPL AVP MMP28 TICAM1
SLC28A2 PTGER3 OR13C4 TMIGD3 BATF2 ACSM1 TNFRSF4 BRINP3 RAB39B MAGEB17 KCNRG C1orf146 CARD9 FRS3 CACNA2D4 PIN4 KCNIP3 SLC30A10 CARNS1 ADIRF NUCB2 ZCCHC8 ADAMTS20 GNE PPME1
ICOSLG CFAP70 MRPL54 COPRS EBAG9 ADGRB3 GOLPH3L MROH8 A4GALT SPMIP8 ATP5F1E HNRNPUL2 CCDC97 TXNDC5 C2CD2 RSBN1L TM9SF1 MTMR1 SPSB1 PDRG1 HIF1AN CCDC51 C17orf58 INO80D UBE3A
PCDHGA5

Decreased expression (113):
- CNNM1 (cyclin and CBS domain divalent metal cation transport mediator 1)
- CFAP58 (cilia and flagella associated protein 58)
- EFCAB10 (EF-hand calcium binding domain 10)
- PLA2G15 (phospholipase A2 group XV)
- CEP19 (centrosomal protein 19)
- GPNMB (glycoprotein nmb)
- GPR162 (G protein-coupled receptor 162)
- ASTE1 (asteroid structure-specific endonuclease 1)
- NICN1 (nicolin 1, tubulin polyglutamylase complex subunit)
- TRIL (TLR4 interactor with leucine rich repeats)
- C19orf73 (chromosome 19 open reading frame 73)
- PGAP1 (post-GPI attachment to proteins inositol deacylase 1)
- ARHGAP11A (Rho GTPase activating protein 11A)
- LBP (lipopolysaccharide binding protein)
- USP50 (ubiquitin specific peptidase 50)
- HYPK (huntingtin interacting protein K)
- MMP21 (matrix metallopeptidase 21)
- DPY30 (dpy-30 histone methyltransferase complex regulatory subunit)
- DHRSX (dehydrogenase/reductase X-linked)
- EBI3 (Epstein-Barr virus induced 3)
- RBP2 (retinol binding protein 2)
- ZC2HC1C (zinc finger C2HC-type containing 1C)
- RNF14 (ring finger protein 14)
- SBK2 (SH3 domain binding kinase family member 2)
- YAE1 (YAE1 maturation factor of ABCE1)
- H2BC12 (H2B clustered histone 12)
- MARCHF10 (membrane associated ring-CH-type finger 10)
- CFAP210 (cilia and flagella associated protein 210)
- DHFR2 (dihydrofolate reductase 2)
- CCDC196 (coiled-coil domain containing 196)
- CLTRN (collectrin, amino acid transport regulator)
- PVALEF (parvalbumin like EF-hand containing)
- HEY1 (hes related family bHLH transcription factor with YRPW motif 1)
- SLC35A5 (solute carrier family 35 member A5)
- TIPARP (TCDD inducible poly(ADP-ribose) polymerase)
- SCARA5 (scavenger receptor class A member 5)
- BBS5 (Bardet-Biedl syndrome 5)
- CD48 (CD48 molecule)
- CHPF2 (chondroitin polymerizing factor 2)
- TRMT5 (tRNA methyltransferase 5)
- PIWIL4 (piwi like RNA-mediated gene silencing 4)
- ITPR2 (inositol 1,4,5-trisphosphate receptor type 2)
- TMSB15C (thymosin beta 15C)
- UBA52 (ubiquitin A-52 residue ribosomal protein fusion product 1)
- GP1BA (glycoprotein Ib platelet subunit alpha)
- FRRS1L (ferric chelate reductase 1 like)
- RAB40B (RAB40B, member RAS oncogene family)
- XPC (XPC complex subunit, DNA damage recognition and repair factor)
- PTTG1IP (PTTG1 interacting protein)
- AMIGO1 (adhesion molecule with Ig like domain 1)
- SV2B (synaptic vesicle glycoprotein 2B)
- C11orf96 (chromosome 11 open reading frame 96)
- NOX3 (NADPH oxidase 3)
- DNAJC11 (DnaJ heat shock protein family (Hsp40) member C11)
- GPN3 (GPN-loop GTPase 3)
- PYGO1 (pygopus family PHD finger 1)
- KLHL10 (kelch like family member 10)
- IP6K1 (inositol hexakisphosphate kinase 1)
- GOLGA8H (golgin A8 family member H)
- KIF19 (kinesin family member 19)
- XPR1 (xenotropic and polytropic retrovirus receptor 1)
- FLNC (filamin C)
- SAP130 (Sin3A associated protein 130)
- FBXO32 (F-box protein 32)
- APEH (acylaminoacyl-peptide hydrolase)
- TSPAN10 (tetraspanin 10)
- EEF1A1 (eukaryotic translation elongation factor 1 alpha 1)
- SOBP (sine oculis binding protein homolog)
- IMP3 (IMP U3 small nucleolar ribonucleoprotein 3)
- ARHGAP10 (Rho GTPase activating protein 10)
- ENAH (ENAH actin regulator)
- MACROH2A2 (macroH2A.2 histone)
- GNB3 (G protein subunit beta 3)
- KCTD18 (potassium channel tetramerization domain containing 18)
- ZMYM3 (zinc finger MYM-type containing 3)
- NDE1 (nudE neurodevelopment protein 1)
- MARK4 (microtubule affinity regulating kinase 4)
- CMTM4 (CKLF like MARVEL transmembrane domain containing 4)
- TLCD5 (TLC domain containing 5)
- OGA (O-GlcNAcase)
- GLB1L3 (galactosidase beta 1 like 3)
- CEP55 (centrosomal protein 55)
- SMARCB1 (SWI/SNF related BAF chromatin remodeling complex subunit B1)
- FAM222B (family with sequence similarity 222 member B)
- NAA40 (N-alpha-acetyltransferase 40, NatD catalytic subunit)
- ABCC4 (ATP binding cassette subfamily C member 4 (PEL blood group))
- HAS2 (hyaluronan synthase 2)
- HFE (homeostatic iron regulator)
- ZNF528 (zinc finger protein 528)
- IL15RA (interleukin 15 receptor subunit alpha)
- SHISAL2A (shisa like 2A)
- GPRASP1 (G protein-coupled receptor associated sorting protein 1)
- C2orf81 (chromosome 2 open reading frame 81)
- PTGR3 (prostaglandin reductase 3)
- BAAT (bile acid-CoA:amino acid N-acyltransferase)
- BORCS5 (BLOC-1 related complex subunit 5)
- SHF (Src homology 2 domain containing F)
- EIF2B5 (eukaryotic translation initiation factor 2B subunit epsilon)
- UNC5D (unc-5 netrin receptor D)
- DPY19L4 (dpy-19 like 4)
- CEP70 (centrosomal protein 70)
- MAP4K2 (mitogen-activated protein kinase kinase kinase kinase 2)
- RGPD2 (RANBP2 like and GRIP domain containing 2)
- PLCXD1 (phosphatidylinositol specific phospholipase C X domain containing 1)
- QTMAN (queuosine-tRNA mannosyltransferase)
- CHST13 (carbohydrate sulfotransferase 13)
- TRIM61 (tripartite motif containing 61)
- PSMD5 (proteasome 26S subunit, non-ATPase 5)
- CLMP (CXADR like cell adhesion molecule)
- FAM151B (family with sequence similarity 151 member B)
- BET1L (Bet1 golgi vesicular membrane trafficking protein like)
- RBM47 (RNA binding motif protein 47)
- LAMTOR3 (late endosomal/lysosomal adaptor, MAPK and MTOR activator 3)
